LJP009 MCF7 24H-ON-01910-10
Homo sapiens, Enrichr library LINCS L1000 Chem Pert

Set type: genes differentially expressed after treatment with a drug or compound
Resource: https://clue.io/

Up-regulated or higher (112):
ACSL1 ACTN1 ACTN4 AKAP8L AKT1 ANKRD27 AOC3 ASPH ATP5PD AURKA BAG2 CAPN2 CAVIN1 CCN1 CCN2 CD27 CD9 CDC20 CDH1 CENPE CERS6 CLGN CLPX COCH COL11A1
CX3CL1 CXCL9 CYP3A5 DACH1 EIF5B EMP3 EPCAM FABP4 FADS2 FASTKD1 FGF13 FGFR2 FOSL1 FTH1 FZD5 GAGE3 GLIPR1 GNA11 GNL2 GPR171 GZMB HMGCS1 HOMER1 IFI30 IGHM
IGL INHBB ITGA6 JMJD6 KIF20A KLC1 KLHL23 LDLR LIMS1 LMO3 LPIN1 LRRFIP1 MAGEA1 MAGEA12 MAGEA3 MAGEA6 MPHOSPH6 MT1E MT1F MT1G MT1H MT1HL1 MT1X MTIF2 NACC2
NMU ODC1 PALLD PDLIM5 PECR PODXL PRKAG2 PRR7 PYGB RAP1GAP RND3 RRS1 S100A7 S100A8 SDC2 SDC3 SEC62 SFN SH3BP4 SLC7A11 SLCO1B3 SMAD3 SPRR1A SQSTM1 ST6GAL1
TBC1D1 TBC1D4 TCF3 TCL1A TNNT1 TOX3 TPM1 TRAC UBE2S XPO7 ZBED2 ZNF91

Down-regulated or lower (132):
- ADCY1 (adenylate cyclase 1)
- ADIRF (adipogenesis regulatory factor)
- AGA (aspartylglucosaminidase)
- AGT (angiotensinogen)
- AHR (aryl hydrocarbon receptor)
- AKR1C3 (aldo-keto reductase family 1 member C3)
- ANK3 (ankyrin 3)
- APH1A (aph-1A gamma-secretase subunit)
- ARMCX2 (armadillo repeat containing X-linked 2)
- ATP1B1 (ATPase Na+/K+ transporting subunit beta 1)
- B3GNT1
- BACE2 (beta-secretase 2)
- BASP1 (brain abundant membrane attached signal protein 1)
- BEX3 (brain expressed X-linked 3)
- C14orf132 (chromosome 14 open reading frame 132)
- C1R (complement C1r)
- C1S (complement C1s)
- C2CD5 (C2 calcium dependent domain containing 5)
- C3 (complement C3)
- CAMK2N1 (calcium/calmodulin dependent protein kinase II inhibitor 1)
- CAPN1 (calpain 1)
- CAPN3 (calpain 3)
- CBX5 (chromobox 5)
- CCNF (cyclin F)
- CDC42 (cell division cycle 42)
- CDK1 (cyclin dependent kinase 1)
- CELSR2 (cadherin EGF LAG seven-pass G-type receptor 2)
- CFB (complement factor B)
- CHEK2 (checkpoint kinase 2)
- CPNE3 (copine 3)
- CTSK (cathepsin K)
- CXCL12 (C-X-C motif chemokine ligand 12)
- DCK (deoxycytidine kinase)
- DDX17 (DEAD-box helicase 17)
- DEPP1 (DEPP autophagy regulator 1)
- DNAJB1 (DnaJ heat shock protein family (Hsp40) member B1)
- DPYD (dihydropyrimidine dehydrogenase)
- DTL (denticleless E3 ubiquitin protein ligase adapter)
- EAPP (E2F associated phosphoprotein)
- EDN1 (endothelin 1)
- EED (embryonic ectoderm development)
- ENPP2 (ectonucleotide pyrophosphatase/phosphodiesterase 2)
- FABP5 (fatty acid binding protein 5)
- FBP1 (fructose-bisphosphatase 1)
- FGG (fibrinogen gamma chain)
- FIS1 (fission, mitochondrial 1)
- FOXJ3 (forkhead box J3)
- FXYD3 (FXYD domain containing ion transport regulator 3)
- G3BP1 (G3BP stress granule assembly factor 1)
- GALNT6 (polypeptide N-acetylgalactosaminyltransferase 6)
- GATA3 (GATA binding protein 3)
- GATM (glycine amidinotransferase)
- GINS1 (GINS complex subunit 1)
- GLS (glutaminase)
- GNPDA1 (glucosamine-6-phosphate deaminase 1)
- GPRC5A (G protein-coupled receptor class C group 5 member A)
- HEBP1 (heme binding protein 1)
- HELLS (helicase, lymphoid specific)
- HILPDA (hypoxia inducible lipid droplet associated)
- HK2 (hexokinase 2)
- HNRNPH2 (heterogeneous nuclear ribonucleoprotein H2)
- HPRT1 (hypoxanthine phosphoribosyltransferase 1)
- IFI44L (interferon induced protein 44 like)
- IFIT1 (interferon induced protein with tetratricopeptide repeats 1)
- IFITM1 (interferon induced transmembrane protein 1)
- IL6 (interleukin 6)
- KCNJ2 (potassium inwardly rectifying channel subfamily J member 2)
- KLK5 (kallikrein related peptidase 5)
- KRAS (KRas proto-oncogene, GTPase)
- LGALS3BP (galectin 3 binding protein)
- LRRC17 (leucine rich repeat containing 17)
- LXN (latexin)
- MAP2K6 (mitogen-activated protein kinase kinase 6)
- MAPT (microtubule associated protein tau)
- MBP (myelin basic protein)
- MDK (midkine)
- MELK (maternal embryonic leucine zipper kinase)
- MFAP4 (microfibril associated protein 4)
- MGP (matrix Gla protein)
- MINDY1 (MINDY lysine 48 deubiquitinase 1)
- MTHFD2 (methylenetetrahydrofolate dehydrogenase (NADP+ dependent) 2, methenyltetrahydrofolate cyclohydrolase)
- MUC1 (mucin 1, cell surface associated)
- MUC5AC (mucin 5AC, oligomeric mucus/gel-forming)
- NAV3 (neuron navigator 3)
- NET1 (neuroepithelial cell transforming 1)
- NR1H2 (nuclear receptor subfamily 1 group H member 2)
- NREP (neuronal regeneration related protein)
- NRIP1 (nuclear receptor interacting protein 1)
- OLFML3 (olfactomedin like 3)
- PACSIN3 (protein kinase C and casein kinase substrate in neurons 3)
- PCLAF (PCNA clamp associated factor)
- PCNA (proliferating cell nuclear antigen)
- PMAIP1 (phorbol-12-myristate-13-acetate-induced protein 1)
- PMM1 (phosphomannomutase 1)
- PSMD10 (proteasome 26S subunit, non-ATPase 10)
- PTGES (prostaglandin E synthase)
- PTP4A3 (protein tyrosine phosphatase 4A3)
- PXMP2 (peroxisomal membrane protein 2)
- RAB31 (RAB31, member RAS oncogene family)
- RETREG1 (reticulophagy regulator 1)
- RNASE4 (ribonuclease A family member 4)
- RNMT (RNA guanine-7 methyltransferase)
- SERPINA1 (serpin family A member 1)
- SERPINA3 (serpin family A member 3)
- SHC1 (SHC adaptor protein 1)
- SKP1 (S-phase kinase associated protein 1)
- SLC16A4 (solute carrier family 16 member 4)
- SLC75A1 (solute carrier family 75 member 1)
- SOX4 (SRY-box transcription factor 4)
- SPINK1 (serine peptidase inhibitor Kazal type 1)
- STAG2 (STAG2 cohesin complex component)
- TCN1 (transcobalamin 1)
- TFF1 (trefoil factor 1)
- TFF3 (trefoil factor 3)
- TFPI2 (tissue factor pathway inhibitor 2)
- TLE4 (TLE family member 4, transcriptional corepressor)
- TMED10 (transmembrane p24 trafficking protein 10)
- TMEM176A (transmembrane protein 176A)
- TMEM176B (transmembrane protein 176B)
- TNFSF10 (TNF superfamily member 10)
- TOP2A (DNA topoisomerase II alpha)
- TSPAN6 (tetraspanin 6)
- TTC28 (tetratricopeptide repeat domain 28)
- TYMS (thymidylate synthetase)
- UBE2A (ubiquitin conjugating enzyme E2 A)
- UBE2C (ubiquitin conjugating enzyme E2 C)
- UGCG (UDP-glucose ceramide glucosyltransferase)
- VCAM1 (vascular cell adhesion molecule 1)
- WFDC2 (WAP four-disulfide core domain 2)
- XBP1 (X-box binding protein 1)
- YWHAE (tyrosine 3-monooxygenase/tryptophan 5-monooxygenase activation protein epsilon)
- ZWINT (ZW10 interacting kinetochore protein)
